# NEUROD1 KO MOUSE GSE35396 CREEDSID GENE 3091 UP

Organism: Mus musculus (genes given as human orthologs)
Source: ChEA3 benchmark signatures
Content: genes that go up after a single transcription factor is knocked out, knocked down or overexpressed (GEO study)

Genes (193):
B4GALT7, NDUFV3, SAG, GUK1, UBE2T, CARTPT, PFKM, H2AZ2, PDXP, ATP1B3, RMDN3, TMEM218, FAM107A, REEP2, SLC17A6, DUSP1, DDIT4, GARNL3, CRABP1, MYOG, PFN2, HSPA5, CHCHD2, PHPT1, RPL38,
MIMS2, ADORA1, KCNJ14, PSMB5, TMEFF1, BPGM, CLSTN3, TMA7, YPEL5, EIF3K, CD81, DDX25, FABP12, HEXA, SLC24A1, POMP, GJD2, DHRS1, SNRPD2, MLC1, WASF1, CGA, TTYH1, SYT9, MT2A,
DNAJB2, NDUFA1, CBLN1, MRPL32, SKP1, IDI1, S100A9, SLC7A5, MRPL41, VPS28, GPX4, SEC23A, DCAF11, LYPLAL1, ACYP2, SRP14, PPA2, ISCU, BCAR3, SLC25A14, TAC4, MRPS6, GLYCAM1, IL18, APBB1,
HSD11B1, COX6A1, SCG2, PPP1CC, SELENOK, ZDHHC5, RPL15, LONRF1, NR1I4, DMAC1, RPS28, SLC25A22, BNIP3L, HSPH1, DLK1, PSAT1, RBM20, TIMM8B, RPS11, BEX3, MED31, AMD1, PEBP1, RGR, NDUFB5,
GPAT3, FHOD3, JAGN1, PLEKHB1, ALAD, SMS, PLA2G7, DENND2B, KRT18, RPL27, H2BC13, ETFA, HIGD2A, TMEM101, TRIM17, MRPL22, TMEM229B, KLHL23, NCALD, SYT4, NDUFS5, TMEM256, ARL6IP5, PSMA2, CNIH1,
KIF22, SELENBP1, SLC3A2, ATP5F1E, TMCC2, CACNA2D3, GZMM, NMNAT2, HCN3, EEF1A1, ST8SIA3, SPTSSA, TUBA4A, CST3, RPL27A, MPP3, CCDC136, GSTP1, CRYGB, RFTN1, SAR1B, RPL13A, SGPP2, SHMT1, ACOT13,
RPL23A, EGLN1, TMCO1, TCEAL9, F2RL1, SCG5, NDUFS7, NDUFV2, RPL32, EIF1B, CHGA, GLB1L3, GNG13, PIWIL4, ARPC1A, ATP6AP1, TRAM1L1, TMEM230, SARAF, SEZ6L, DPY30, TRMT10B, COX6B2, MRFAP1, RPL36,
PDE6G, RPL37A, ATP6V0E1, APLP1, TMEM86A, ROM1, RPS14, SAXO6, ATP5PF, RSL24D1, COX7A2, TXNDC9, GNAT2, ATP6V1G1, FABP5, ABRACL, NDUFB11, MFGE8
